CPC006 H1299 6H-BRD-K28907958-11.1000003815
Homo sapiens, Enrichr library LINCS L1000 Chem Pert

Set type: genes differentially expressed after treatment with a drug or compound
Resource: https://clue.io/

Up-regulated or higher (79):
- CDC14B (cell division cycle 14B)
- COIL (coilin)
- DYNC2LI1 (dynein cytoplasmic 2 light intermediate chain 1)
- CDHR1 (cadherin related family member 1)
- CIZ1 (CDKN1A interacting zinc finger protein 1)
- FBXO21 (F-box protein 21)
- PTK2B (protein tyrosine kinase 2 beta)
- AKR1C1 (aldo-keto reductase family 1 member C1)
- INO80B (INO80 complex subunit B)
- BTF3P11 (basic transcription factor 3 pseudogene 11)
- CTRB2 (chymotrypsinogen B2)
- SLC26A1 (solute carrier family 26 member 1)
- ANKRD10 (ankyrin repeat domain 10)
- TNK2 (tyrosine kinase non receptor 2)
- GAPDH (glyceraldehyde-3-phosphate dehydrogenase)
- APOE (apolipoprotein E)
- CYP2W1 (cytochrome P450 family 2 subfamily W member 1)
- RANBP2 (RAN binding protein 2)
- PCDH7 (protocadherin 7)
- ADCY2 (adenylate cyclase 2)
- ELAC2 (elaC ribonuclease Z 2)
- DSG2 (desmoglein 2)
- TBPL1 (TATA-box binding protein like 1)
- HLA-DRA (major histocompatibility complex, class II, DR alpha)
- ALPK1 (alpha kinase 1)
- TMEM230 (transmembrane protein 230)
- PPP1R9A (protein phosphatase 1 regulatory subunit 9A)
- CDH3 (cadherin 3)
- MAP4K5 (mitogen-activated protein kinase kinase kinase kinase 5)
- ZWINT (ZW10 interacting kinetochore protein)
- EPOR (erythropoietin receptor)
- BAX (BCL2 associated X, apoptosis regulator)
- SLC25A4 (solute carrier family 25 member 4)
- CYP2C9 (cytochrome P450 family 2 subfamily C member 9)
- HERC6 (HECT and RLD domain containing E3 ubiquitin protein ligase family member 6)
- EFNA3 (ephrin A3)
- BAG3 (BAG cochaperone 3)
- UTP25 (UTP25 small subunit processome component)
- NUCB2 (nucleobindin 2)
- ERLIN1 (ER lipid raft associated 1)
- GPC1 (glypican 1)
- BMP15 (bone morphogenetic protein 15)
- CCL25 (C-C motif chemokine ligand 25)
- CPED1 (cadherin like and PC-esterase domain containing 1)
- DKK3 (dickkopf Wnt signaling pathway inhibitor 3)
- PLXNB2 (plexin B2)
- GUCY1B1 (guanylate cyclase 1 soluble subunit beta 1)
- NR0B1 (nuclear receptor subfamily 0 group B member 1)
- PODNL1 (podocan like 1)
- CROCC (ciliary rootlet coiled-coil, rootletin)
- NIPSNAP1 (nipsnap homolog 1)
- SLC27A3 (solute carrier family 27 member 3)
- DR1 (down-regulator of transcription 1)
- NOTCH1 (notch receptor 1)
- DICER1 (dicer 1, ribonuclease III)
- GRID2 (glutamate ionotropic receptor delta type subunit 2)
- NR0B2 (nuclear receptor subfamily 0 group B member 2)
- CAPN10 (calpain 10)
- PNOC (prepronociceptin)
- PTMA (prothymosin alpha)
- PDK3 (pyruvate dehydrogenase kinase 3)
- ALG8 (ALG8 alpha-1,3-glucosyltransferase)
- LAMB4 (laminin subunit beta 4)
- SLC5A6 (solute carrier family 5 member 6)
- CLTA (clathrin light chain A)
- SNCA (synuclein alpha)
- UBQLN2 (ubiquilin 2)
- SMNDC1 (survival motor neuron domain containing 1)
- FYN (FYN proto-oncogene, Src family tyrosine kinase)
- AIPL1 (AIP like 1 HSP90 co-chaperone)
- ARID1A (AT-rich interaction domain 1A)
- KAZN (kazrin, periplakin interacting protein)
- NUBP2 (NUBP iron-sulfur cluster assembly factor 2, cytosolic)
- DNAH9 (dynein axonemal heavy chain 9)
- H4C3 (H4 clustered histone 3)
- C2CD5 (C2 calcium dependent domain containing 5)
- ATXN2L (ataxin 2 like)
- PRDM2 (PR/SET domain 2)
- ABAT (4-aminobutyrate aminotransferase)

Down-regulated or lower (57):
AAK1, ACOX1, ACSL5, ADK, AFM, AK2, AMBN, APOOL, ARHGAP11A, ARID3B, ARPC2, ASB1, ATG9A, ATXN2L, CAB39, CALM1, CD24, CREB3L1, CTTN, CUL4B, DAXX, DENR, DHRS2, DNASE1L2, DNMT1,
DNTTIP2, DTX2, ECPAS, EGFR, ERAP1, FERMT2, GP9, HAUS6, HMBS, HNRNPH2, HOXB8, HROB, HSD17B10, IPO9, ITPR1, KAT2B, KIF18B, MARCKS, MELK, NAV2, NRCAM, OXCT1, PIGH, PPIG, PRPF4,
SFRP1, SGF29, TBC1D1, TOMM70, TRAPPC3, XPO7, ZC2HC1C
